Organism: Homo sapiens
Source: Enrichr library LINCS L1000 Chem Pert
Set type: genes differentially expressed after treatment with a drug or compound
Resource: https://clue.io/

Up-regulated or higher (70):
- RFX1 (regulatory factor X1)
- ADH5 (alcohol dehydrogenase 5 (class III), chi polypeptide)
- HOXB8 (homeobox B8)
- IFNA2 (interferon alpha 2)
- HNF4G (hepatocyte nuclear factor 4 gamma)
- UBE2C (ubiquitin conjugating enzyme E2 C)
- DICER1 (dicer 1, ribonuclease III)
- TWF2 (twinfilin actin binding protein 2)
- DHRS2 (dehydrogenase/reductase 2)
- AMZ2 (archaelysin family metallopeptidase 2)
- TBC1D9 (TBC1 domain family member 9)
- ZNF862 (zinc finger protein 862)
- GJB3 (gap junction protein beta 3)
- COX16 (cytochrome c oxidase assembly factor COX16)
- COPZ2 (coat protein complex I subunit zeta 2)
- KLHL9 (kelch like family member 9)
- GPR107 (G protein-coupled receptor 107)
- CCDC59 (coiled-coil domain containing 59)
- CD44 (CD44 molecule (IN blood group))
- DNAJB4 (DnaJ heat shock protein family (Hsp40) member B4)
- CCR3 (C-C motif chemokine receptor 3)
- CRCP (CGRP receptor component)
- C11orf71 (chromosome 11 open reading frame 71)
- ERLIN1 (ER lipid raft associated 1)
- PRCP (prolylcarboxypeptidase)
- AICDA (activation induced cytidine deaminase)
- POU3F2 (POU class 3 homeobox 2)
- TLCD3A (TLC domain containing 3A)
- AASS (aminoadipate-semialdehyde synthase)
- CDV3 (CDV3 homolog)
- APOE (apolipoprotein E)
- SOX11 (SRY-box transcription factor 11)
- ZNF586 (zinc finger protein 586)
- CEP104 (centrosomal protein 104)
- ABR (ABR activator of RhoGEF and GTPase)
- PDE4DIP (phosphodiesterase 4D interacting protein)
- CDH3 (cadherin 3)
- RAB11FIP2 (RAB11 family interacting protein 2)
- CDK16 (cyclin dependent kinase 16)
- HOMER2 (homer scaffold protein 2)
- KCNK1 (potassium two pore domain channel subfamily K member 1)
- COCH (cochlin)
- ARID1A (AT-rich interaction domain 1A)
- RFPL2 (ret finger protein like 2)
- CEP97 (centrosomal protein 97)
- MELK (maternal embryonic leucine zipper kinase)
- H2BC8 (H2B clustered histone 8)
- ELAC2 (elaC ribonuclease Z 2)
- LAP3 (leucine aminopeptidase 3)
- LSM14A (LSM14A mRNA processing body assembly factor)
- CALU (calumenin)
- COX7C (cytochrome c oxidase subunit 7C)
- ANK1 (ankyrin 1)
- C5 (complement C5)
- BAP1 (BRCA1 associated deubiquitinase 1)
- GTF2E2 (general transcription factor IIE subunit 2)
- NOX4 (NADPH oxidase 4)
- DNMT1 (DNA methyltransferase 1)
- DIAPH2-AS1 (DIAPH2 antisense RNA 1)
- TRIM13 (tripartite motif containing 13)
- PTK2B (protein tyrosine kinase 2 beta)
- SFRP1 (secreted frizzled related protein 1)
- ATP2B3 (ATPase plasma membrane Ca2+ transporting 3)
- ADAMTS7 (ADAM metallopeptidase with thrombospondin type 1 motif 7)
- HHEX (hematopoietically expressed homeobox)
- MIF (macrophage migration inhibitory factor)
- GPC1 (glypican 1)
- CLIP1 (CAP-Gly domain containing linker protein 1)
- CCDC25 (coiled-coil domain containing 25)
- NPY (neuropeptide Y)

Down-regulated or lower (56):
CRELD1, CYP3A43, IL16, CNTNAP1, TMEM230, CENPS, ACAT1, ATG3, NQO2, ADGRE5, HESX1, CEP164, CLCNKB, PPP1R17, RLBP1, EPS15, CYB5R1, EHD2, ZNF274, ADA, PCLAF, AOAH, HEATR1, TG, KRT31,
IL1R1, CAST, CLDN7, AHCYL2, LDB3, EFCAB14, STAT5B, GDPD5, COPS7B, GAPDH, CCDC88A, EPHX2, RTN2, ABCE1, DKC1, LPGAT1, APMAP, TSLIG2, PIK3C2B, PLA2G15, DPF2, CTNNA1, PPP1R12B, SMNDC1, COPS8,
ANAPC5, AHNAK, IER3, PPP1R13B, CLTB, PIK3C3

Gene set: CPC006 WSUDLCL2 6H-parthenolide-10.0
